Organism: Homo sapiens
Source: Enrichr library LINCS L1000 Chem Pert
Set type: genes differentially expressed after treatment with a drug or compound
Resource: https://clue.io/

Up-regulated or higher (64):
- RAP1GAP (RAP1 GTPase activating protein)
- FAS (Fas cell surface death receptor)
- CDHR1 (cadherin related family member 1)
- PKP3 (plakophilin 3)
- AAK1 (AP2 associated kinase 1)
- CFH (complement factor H)
- SH3BP5 (SH3 domain binding protein 5)
- PPP2R5A (protein phosphatase 2 regulatory subunit B'alpha)
- MELK (maternal embryonic leucine zipper kinase)
- ELAC2 (elaC ribonuclease Z 2)
- CAPN11 (calpain 11)
- HFE (homeostatic iron regulator)
- SYK (spleen associated tyrosine kinase)
- ATXN10 (ataxin 10)
- VWA7 (von Willebrand factor A domain containing 7)
- PHGDH (phosphoglycerate dehydrogenase)
- HNF4A (hepatocyte nuclear factor 4 alpha)
- EP300 (EP300 lysine acetyltransferase)
- PHKB (phosphorylase kinase regulatory subunit beta)
- HEBP1 (heme binding protein 1)
- PPAN (peter pan homolog)
- ANP32A (acidic nuclear phosphoprotein 32 family member A)
- FOSL2 (FOS like 2, AP-1 transcription factor subunit)
- EDEM3 (ER degradation enhancing alpha-mannosidase like protein 3)
- DST (dystonin)
- HSPH1 (heat shock protein family H (Hsp110) member 1)
- DKK3 (dickkopf Wnt signaling pathway inhibitor 3)
- MPIG6B (megakaryocyte and platelet inhibitory receptor G6b)
- OGG1 (8-oxoguanine DNA glycosylase)
- DHRS7 (dehydrogenase/reductase 7)
- ILK (integrin linked kinase)
- STX1A (syntaxin 1A)
- COL1A1 (collagen type I alpha 1 chain)
- EIF4B (eukaryotic translation initiation factor 4B)
- PTK2B (protein tyrosine kinase 2 beta)
- CRABP1 (cellular retinoic acid binding protein 1)
- TOMM70 (translocase of outer mitochondrial membrane 70)
- GYG2 (glycogenin 2)
- CACNA1G (calcium voltage-gated channel subunit alpha1 G)
- IFNA2 (interferon alpha 2)
- HLTF (helicase like transcription factor)
- DENND2D (DENN domain containing 2D)
- ETV2 (ETS variant transcription factor 2)
- CCDC106 (coiled-coil domain containing 106)
- AGO2 (argonaute RISC catalytic component 2)
- NUDT7 (nudix hydrolase 7)
- FZD1 (frizzled class receptor 1)
- CCND3 (cyclin D3)
- ERLIN1 (ER lipid raft associated 1)
- HMX1 (H6 family homeobox 1)
- AASS (aminoadipate-semialdehyde synthase)
- ATG10 (autophagy related 10)
- EPB41L3 (erythrocyte membrane protein band 4.1 like 3)
- MCOLN1 (mucolipin TRP cation channel 1)
- LMO4 (LIM domain only 4)
- ERBIN (erbb2 interacting protein)
- DNTTIP2 (deoxynucleotidyltransferase terminal interacting protein 2)
- STIMATE (STIM activating enhancer)
- GTF2H2B (general transcription factor IIH subunit 2B (pseudogene))
- FAM234B (family with sequence similarity 234 member B)
- CLDN7 (claudin 7)
- TKFC (triokinase and FMN cyclase)
- BMP15 (bone morphogenetic protein 15)
- CHD1L (chromodomain helicase DNA binding protein 1 like)

Down-regulated or lower (168):
HESX1 LRRC41 CASP6 COL5A1 FUBP1 WIPF2 ADCY1 GABRG2 HLA-DMA AMD1 NENF ST3GAL5 AHI1 KIFBP CDHR5 CDC14B GM2A AGXT APOF APAF1 LSR ADAM23 CAPRIN1 TSR3 EGFR
FGF18 IPO7 ANKRD2 ANXA2P3 APPBP2 DCP1A ADGRE3 ARMC8 DEFB1 CAPNS1 HLA-DOA CACNG1 ACSF2 DUSP3 ELAVL1 TMEM230 RLBP1 RBM6 GARS1 CDKL5 AKTIP CAP2 COL4A6 LYST PTK2
ATP6V1A CES3 WDR83OS GUCY1A2 WASF3 BCL6 ANKRD27 FRMPD4 H2AC8 EFNA4 DDAH1 ARHGDIB PPP2R5D IGFBP1 CRYBB1 DVL2 CD68 ATP6V0A1 KIF14 GAS7 POP4 CPNE3 CIAO3 HBB TFDP1
CNPY2 CCDC40 PPP1R13B CD47 HROB CRB1 ATP6V1D BAD PSMG1 CASKIN2 CACNG2 FERMT2 ANK1 ANKRD13C-DT ADAR GFI1B ADGRA2 SACK1E TRIB1 GPLD1 COPB2 IFNW1 GK FXYD3 APRT
QKI PPFIBP2 ACTR5 OXCT1 DEGS1 PGRMC1 NT5DC2 IKBKB CLEC5A APMAP NR3C1 IL1R1 STAT5B BLOC1S1 ADAMTS9 CADM4 IKBKE DTX2 ATP5MJ CPNE6 ENPP1 FOLH1 ASB1 BCAR3 CDC16
GPATCH3 LINC01565 JADE2 ADAM5 CNOT4 GFAP CDH2 CACNA1I LINC00574 ANKHD1 HLA-DRA DCPS ERBB2 CCDC33 GABRR2 JMJD7 DNASE2 CMPK1 ZC2HC1C NR4A3 NRIP3 AKT1 H2BC5 ADCK2 KYAT3
DAXX CMAS COPS7B ANK2 CDKN2D TIMM17B RRN3 TRAPPC6A PTPN21 CYTH1 COCH COA1 CORO1A ACTB ELMO1 CEP85 CD164 CDKL3

Gene list: CPC006 HCC515 24H-mln2238-10.0
